Set: CB-59-FD39_0.1uM
Species: Homo sapiens
Database: Harmonizome dataset NIBR DRUG-seq U2OS MoA Box Gene Expression Profiles
Description: Dose=0.1uM, NS3763, iGluR5 (GluK5) Antagonists targeting GRIK1 (Novartis, 4359312)
Link: https://pubchem.ncbi.nlm.nih.gov/compound/4359312
Set type: drug perturbation
Association: gene-drug perturbation associations by differential expression of gene following drug perturbation
Measurement: gene expression by RNA-seq

Increased expression (9):
- GNG5 (G protein subunit gamma 5)
- ALDH7A1 (aldehyde dehydrogenase 7 family member A1)
- MYL2 (myosin light chain 2)
- EIF3F (eukaryotic translation initiation factor 3 subunit F)
- MTHFD1 (methylenetetrahydrofolate dehydrogenase, cyclohydrolase and formyltetrahydrofolate synthetase 1)
- FHAD1 (forkhead associated phosphopeptide binding domain 1)
- VIM (vimentin)
- DCTN3 (dynactin subunit 3)
- CCNE1 (cyclin E1)
